Organism: Homo sapiens
Source: ChEA3 benchmark signatures
Content: genes that go down after a single transcription factor is knocked out, knocked down or overexpressed (GEO study)

Genes (326):
ACADM, ACTG1, ADA, ADAR, ADD3, ADSL, AKR7A2, ALOX5AP, AMZ2, ANP32A, ANP32B, APEX1, ARHGAP45, ARHGDIB, ARHGEF6, ATIC, ATP5F1B, ATP5MG, ATRAID, B4GALT6, BCAT1, BCL11A, BMI1, BOLA3, BZW2,
C1QBP, CALR, CCNB1IP1, CCNG1, CCT7, CD38, CD3D, CD47, CD99, CDCA7, CDH2, CDK6, CEBPB, CHST11, CHST2, CHSY1, CLEC11A, CLGN, CMPK2, CNIH1, COMMD8, CORO1A, COX7A2L, CRIP1, CSNK2B,
CTHRC1, CTSG, CUTA, CXCR4, DCTN3, DDOST, DDX46, DEK, DERA, DHFR, DNAJA3, DNMT1, DSTN, EBPL, EDEM1, EEF1A1, EEF1B2, EEF1D, EEF1G, EEF2, EIF2S3, EIF3CL, EIF3E, EIF3F, EIF3H,
EIF3K, EIF3L, EIF4A2, EIF4EBP1, EPB41L4A-AS1, ERP29, ETFB, EVL, FAM107B, FAM217B, FAM8A1, FAT1, FAU, FBL, FGD5-AS1, FTH1, FTL, GAPDH, GAS5, GGCT, GIMAP2, GLUD1, GLYR1, GMFG, GNG2,
GOLGA8H, GPX1, GPX4, GRB10, GSTP1, GTF2IP1, GTF3A, GYPC, H3P6, HDHD2, HHIP-AS1, HIGD1A, HINT1, HINT2, HLA-A, HMGN1, HNRNPA1, HNRNPH1, HSD17B10, HSPD1, IARS1, ICAM3, ID1, ID3, IDH2,
IFITM1, IGF2R, IGFBP2, IL17RA, IMPDH2, IRF2BPL, IRX3, ITGAE, ITK, ITM2A, JTB, KARS1, KTN1, LAIR1, LAPTM5, LBR, LCK, LCP1, LEF1, LRP11, LRRC8D, LYPLA1, MACROH2A1, MAD2L2, MAGED1,
MFHAS1, MIF, MRPS6, MSL2, MSN, MTHFD2, MYB, MYL6B, MZT2A, NAP1L1, NBPF14, NBPF15, NBPF9, NDUFA11, NDUFA13, NDUFB5, NIPSNAP3A, NOP53, NORAD, NUCB2, ODC1, OLA1, ORAI1, OSTF1, P2RY8,
PABPC4, PAG1, PALM2AKAP2, PARK7, PDIA6, PEBP1, PFN1, PHB2, PHGDH, PIGY, POLE3, POP5, PPA1, PPIB, PRDX6, PRIM1, PSAP, PSMB8, PSMB9, PSME1, PTDSS1, PTP4A2, PTPRC, PTTG1IP, QARS,
RAB8B, RAC2, RACK1, RAP1GAP2, RAP1GDS1, RBCK1, RCBTB2, RCC2, RHOG, ROMO1, RPL10A, RPL11, RPL12, RPL13, RPL13A, RPL13AP6, RPL14, RPL15, RPL17, RPL18AP3, RPL19, RPL22, RPL22L1, RPL24, RPL26,
RPL27A, RPL28, RPL29, RPL3, RPL31, RPL32, RPL35, RPL35A, RPL36, RPL36A, RPL37, RPL4, RPL41, RPL5, RPL6, RPL7A, RPL8, RPL9, RPLP0, RPLP0P6, RPLP1, RPN1, RPN2, RPS11, RPS14,
RPS14P3, RPS18, RPS19, RPS2, RPS21, RPS23, RPS26, RPS27, RPS29, RPS3, RPS3A, RPS4X, RPS5, RPS6, RPS7, RPS8, RPS9, RPSA, RRM1, SASH3, SCP2, SEC31B, SELENOF, SELENOW, SEPHS2,
SEPTIN9, SERF2, SERINC5, SET, SETP4, SH2D1A, SH3KBP1, SHMT2, SLA, SLC25A5, SLC25A6, SLC7A5, SNHG1, SNHG12, SNHG6, SNHG8, SNURF, SPCS1, SPNS1, STUB1, TALDO1, TCEA1, TCF7, TM6SF1, TMBIM6,
TMEM123, TMEM14C, TMEM230, TMEM263, TMX4, TNFAIP8, TOP2B, TPI1, TPT1, TRBC1, TRIB3, TRIM44, TSPAN7, TSTD1, TYMS, UBE2Q2, UHRF1, UQCRH, UQCRQ, VAT1, XPOT, YBX1, YBX3, YWHAE, YWHAQ,
ZFAS1

Experiment: NFKB1 INACTIVATION HUMAN GSE20667 CREEDSID GENE 2574 DOWN
